Organism: Homo sapiens
Source: Harmonizome dataset LINCS L1000 CMAP Chemical Perturbation Consensus Signatures
Set type: small molecule perturbation
Association: gene-small molecule associations by differential expression of gene following small molecule perturbation
Measurement: gene expression by L1000 assay

Increased expression (17):
- TOPBP1 (DNA topoisomerase II binding protein 1)
- GNAI1 (G protein subunit alpha i1)
- IL3 (interleukin 3)
- MRPS2 (mitochondrial ribosomal protein S2)
- CTAG2 (cancer/testis antigen 2)
- WASF3 (WASP family member 3)
- CDH16 (cadherin 16)
- PLK2 (polo like kinase 2)
- RRAD (RRAD, Ras related glycolysis inhibitor and calcium channel regulator)
- LRRC8E (leucine rich repeat containing 8 VRAC subunit E)
- RNF208 (ring finger protein 208)
- ZNF710 (zinc finger protein 710)
- GDAP1L1 (ganglioside induced differentiation associated protein 1 like 1)
- TJP2 (tight junction protein 2)
- GOLGA2P5 (GOLGA2 pseudogene 5)
- KIF20B (kinesin family member 20B)
- FOXK2 (forkhead box K2)

Decreased expression (24):
- NMT1 (N-myristoyltransferase 1)
- CRK (CRK proto-oncogene, adaptor protein)
- COPB2 (coat protein complex I subunit beta 2)
- C8orf33 (chromosome 8 open reading frame 33)
- FGFR2 (fibroblast growth factor receptor 2)
- PSMD10 (proteasome 26S subunit, non-ATPase 10)
- HSD17B10 (hydroxysteroid 17-beta dehydrogenase 10)
- CMKLR1 (chemerin chemokine-like receptor 1)
- PUF60 (poly(U) binding splicing factor 60)
- NOX1 (NADPH oxidase 1)
- CSTF2 (cleavage stimulation factor subunit 2)
- IL3RA (interleukin 3 receptor subunit alpha)
- PSMA1 (proteasome 20S subunit alpha 1)
- PRAMEF12 (PRAME family member 12)
- MEF2C (myocyte enhancer factor 2C)
- NFIX (nuclear factor I X)
- LEFTY1 (left-right determination factor 1)
- MAP2K5 (mitogen-activated protein kinase kinase 5)
- MRFAP1L1 (Morf4 family associated protein 1 like 1)
- AMMECR1 (AMMECR nuclear protein 1)
- AGR2 (anterior gradient 2, protein disulphide isomerase family member)
- DAP3 (death associated protein 3)
- PKP3 (plakophilin 3)
- IFRD2 (interferon related developmental regulator 2)

Set: BRD-K73032790
